Papaverine-69 mg/kg in CMC-Rat-Heart-3d
Rattus norvegicus, Enrichr library DrugMatrix

Set type: genes differentially expressed in rat or human cells and tissues after a compound
Resource: https://ntp.niehs.nih.gov/drugmatrix/

Up-regulated or higher (243):
Acadl, Acadm, Acat1, Adh1c, Adprhl1, Ak3, Akap17a, Akt2, Alas1, Arf5, Arrdc2, Asic3, Atp5f1a, Atp5f1d, Atp5mf, Atp5po, Babam2, Bag1, Bhlhe41, Bola3, Bri3, Btbd1, C1qc, C20h6orf136, Ccl6,
Ccng1, Cdk19, Cdv3l1, Cep19, Chchd3, Chd7, Chrac1, Clic2, Clic5, Clns1a, Col6a3, Cops9, Cox17, Cox5a, Cpeb4, Cpt1b, Cpt2, Crat, Cryab, Csnk1d, Cxcl12, Cycs, Dcph1, Depp1, Dhdds,
Dhrs7c, Dlc1, Dnajb9, Dsp, Dusp11, Eci3, Efnb3, Egln1, Eif2s2, Emc2, Enc1, Etfb, Fabp4, Fam111a, Fam76a, Fbxw11, Fez2, Fgf9, Fmc1, Fundc1, Furin, Galnt2, Gbe1, Gclm, Gipc2,
Golga4, Gpc1, Gpcpd1, Gripap1, Gyg1, Gypc, Hadhb, Hddc3, Herpud1, Hip1, Hipk2, Hmgn1, Hopx, Hprt1, Hspa4, Hspa5, Hspb8, Hypk, Ipo7, Isoc2b, Itm2c, Ivns1abp, Jade1, Kansl3, Kcnb1,
Kctd1, Klf15, Klf9, Kmt5a, Kptn, Lamp1, Ldhal1, Lgalsl, Lias, Lix1l, Lmod2, Lrpprc, Macrod1, Man1c1, Mavs, Mcee, Med1, Mfn1, Mgp, Mif, Mmp2, Mpc1, Mrpl14, Mrpl17, Mrps12,
Mrps23, Msl2, Mybpc3, Myh9, Ndrg4, Ndufa10l1, Ndufa5, Ndufs2, Ndufs6, Ndufs7, Nek7, Nexn, Nfe2l2, Nme2, Npc2, Nr1d2, Ntmt1, Obscn, Pabir1, Pcbp4, Pcca, Pde4dip, Pdia3, Pdlim1, Pdp1,
Penk, Per1, Pgk1, Phb2, Phpt1, Pitpnb, Plcg1, Plec, Plin3, Pln, Plpp7, Pmpca, Poglut3, Polr3a, Pop5, Popdc2, Ppm1f, Prdx1, Prkar1a, Psmd11, Psmd2, Psme1, Ptp4a3, Ptpn3, Pts,
Qki, Raly, Rangrf, Rere, Resf1, RGD1561181, RGD1564906, Rpl23, Rps10, Rps11, Rps7-ps20, RT1-Da, Schip1, Scn1b, Sdhd, Selenbp1, Selenop, Selenow, Sesn1, Sgcb, Slc12a7, Slc25a3, Slc25a4, Slc29a1, Smim7,
Snw1, Snx33, Spcs3, Spink8, Spop, Srrm2, Stx4, Swi5, Tarbp2, Tbca, Tcea3, Tceal9, Tgoln2, Thada, Timcc, Timm8a1, Timp4, Tmed2, Tmem126a, Tmem82, Tnf, Tnni3, Tnni3k, Tob2, Tpm1,
Trim35, Trim72, Tsc22d1, Tubb4b, Ube2b, Ugp2, Uqcc2, Uqcrc2, Use1, Usp2, Utp3, Vdac2, Vegfb, Vps25, Wbp2, Wipf1, Ywhah, Zfand6

Down-regulated or lower (357):
Hmgn3, Rpl10a, Degs1, Fam98a, Hadh, Cbx6, S100a16, Col4a1, Tmod3, Tigar, Cox14, Adam15, Rpsa, Retsat, Nit1, Btg2, Col5a3, Txnip, Ppp4r3a, G6pd, Kcna2, Brd2, Fhl2, Ppp2cb, Egln3,
Pgm2, Ppp2r1b, Nap1l4, Tle5, Sh3bgr, Atp5f1c, Smad5, Bsg, Smap2, Htra1, Adora3, Cd74, Ibsp, Sparc, Ywhag, Ndufa3, Lsm14a, Sugp2, Ndel1, Ckm, Slc25a20, Ube2f, Gja1, Wdr83os, Csde1,
Pdk4, Psma1, Cited4, Zfp36l1, Rbis, Ndufb5, Fermt2, Rps3a, Polr3d, Rhoc, Jup, Sox18, Ptpn7, Stip1, Rpl6, Ca3, Cidea, Hspa8, Araf, Rnf114, Rock2, Plat, Rpl39, Dab2ip, Miga2,
Calm3, Pdlim3, Xpo7, Rnf10, Cox19, Creg1, Ptgis, Ppp2ca, Nlgn2, Sorbs1, Dennd5a, Mgat3, Mrfap1, Calm2, Rsad2, Uqcrh, Rab5if, Rraga, Palm2akap2, Fitm1, Hhatl, Ciao2b, Rps20, Ndufaf8, Igfbp5,
Slc25a36, Cdadc1, Ing4, Acta1, Slpi, Rhot1, Arl2bp, Arl6ip5, Pacsin2, Itgb1bp2, Ldha, Actn2, Gga3, Amfr, Casq1, Mrpl41, Esd, Armc10, Shb, Micos10, Scn4a, Rab11a, Efr3a, Tmcc2, Ephx2,
Perp, Tppp3, Gpx3, Htra3, Vps51, Unc50, Tnfrsf12a, Rps19, Nipsnap1, Ucp2, Bmal1, Cavin3, Fbln5, Dhrs1, Pgap6, Acta2, Atp5mc2, Prr14l, Hmga2, Alpk3, Atp5mc1, Idh3g, Inpp5a, Coq7, Ctbp1,
Cox18, Coa5, Rtl8a, Tagln, Nptxr, Abtb2, Napa, Tuba1b, LOC690109, Sorbs2, Ltbp4, Pmvk, Timm17a, Abra, Atp1b1, Stmn1, Nme1, Psmb2, LOC685548, Ddx27, Psmd13, Cdk11bl1, Ppa1, Dst, Itga7,
Hbs1l, Ybx3, Mfap5, Tfrc, Sars1, Hibadh, Inhbe, Crym, Itpa, Tmem134, Myh11, Mrpl28, Ndufb10, Alox15, Bzw2, Eln, Prp2, Pkp2, Polr2c, Pfdn1, Rrad, Pacc1, Churc1, Cavin1, Acvrl1,
Rnps1, Fhl1, Cyp51, Cdr2, Dusp2, Tmpo, Zfp330, Inpp5j, Xirp1, Cs, Nedd8, Nrep, Rps8, Pnrc1, Capn15, Tacr1, Sert1, Timm10, Alkbh3, Anp32e, Sdcbp, Ddi2, Mrpl16, Mbd3, Timm21,
Map4k3, Hip1r, Clu, Cox10, Sub1, Ndufb8, Tsen34, Dynll1, Echs1, Mrps7, Psmb3, Mob2, Sdhb, Emc10, Ahdc1, Klc4, Wdr1, Med25, Rack1, Sln, Hrg, Tln1, Tagln2, Dnpep, Doc2g,
Dstn, Cdc42, Mlycd, Csrp3, Nnt, Cox6a2, Maf1, Rmnd5a, Ccnd2, Pcna, Ndufv2, Cisd1, Tpm4, Selenof, Park7, Rufy1, Bag3, Alas2, Arid2, Rpl21, Ccn3, Ciapin1, Tspan3, Flna, Gsta2,
Psmb7, Dyrk2, Chst10, Cbr4, Col2a1, Akr1a1, Slc2a4, Ppp1r3c, Txn1, Tmem41a, Glul, Pgam1, Mrps5, Inha, Atf3, Septin4, Ubl3, Id3, Pkdcc, Akr1b1, Kcnt1, Atp6ap2, Pecr, Serpinh1, Banf1,
Lage3, Fgl2, Vdac3, Tpm2, Rrp7a, Prph, Fads3, Rbbp7, Tprg1l, Fbxw5, Dram2, Immt, Cnn1, Tmem38a, Kank1, G0s2, Ndufb11, Uba2, Apoo, Cav1, Sf3b2, Rps15, Mrps30, Dpy19l1, Acaa2,
Afg3l2, Fkbp1a, Myadm, Myl3, Ucp1, LOC100125365, Cox8b, Amhr2, Rhoa, Wtap, Arf4, Snx3, Nnat, Clpx, Guk1, Fth1, Pklr, Atp6v1c1, Srsf3, Prex1, Cdkn1a, Scn7a, Wdr13, Dot1l, Sec11c,
Zbtb7a, Col4a5, Mrpl43, Mims1, Ccni, Mrps16, Csrp1
